Organism: Homo sapiens
Source: Enrichr library LINCS L1000 Chem Pert
Set type: genes differentially expressed after treatment with a drug or compound
Resource: https://clue.io/

Up-regulated or higher (28):
AASS, ADH5, AHNAK, AP2S1, ATP11A, ATP2B1, BRD3OS, BTF3P11, CCR9, CNPPD1, COPZ2, DDX28, DSN1, IGHM, IL16, IPO9, JPT2, MARS1, NABP1, NOP14-AS1, NOX4, RAD50, SLC27A3, SMYD3, SOX11,
TBC1D1, TMEM97, UBE2C

Down-regulated or lower (44):
RUVBL1, ZPBP, NPRL3, NUP133, ZNF93, ZNF839, ZRSR2, ZP2, ZNHIT1, ZSCAN12, DAXX, MAPKAPK5, ZNF79, CPNE6, ZNRF4, ATP9A, CDK12, CENPE, HTR3A, POLR1HASP, ARMC9, ZYX, APC2, ATXN7L1, FZD1,
H3C11, CDH4, DDX19A, DHRS2, ZNF787, PHGDH, BTN3A1, C2, CD68, OXCT1, ZZEF1, ZSCAN16, ILK, ZNF84, CCDC30, CD86, HSPB1, CREB1, ZNHIT2

Gene list: CPC004 PC3 24H-amsacrine-10.0
